Organism: Homo sapiens
Source: Enrichr library LINCS L1000 Chem Pert
Set type: genes differentially expressed after treatment with a drug or compound
Resource: https://clue.io/

Up-regulated or higher (50):
- ADD3 (adducin 3)
- ADH5 (alcohol dehydrogenase 5 (class III), chi polypeptide)
- ALDH3A1 (aldehyde dehydrogenase 3 family member A1)
- APOE (apolipoprotein E)
- ARHGAP19 (Rho GTPase activating protein 19)
- ARHGAP22 (Rho GTPase activating protein 22)
- ATF1 (activating transcription factor 1)
- ATP6V0A1 (ATPase H+ transporting V0 subunit a1)
- BLM (BLM RecQ like helicase)
- CA4 (carbonic anhydrase 4)
- CASP1 (caspase 1)
- CCDC144A (coiled-coil domain containing 144A)
- CEP85 (centrosomal protein 85)
- CLEC4A (C-type lectin domain family 4 member A)
- CLN8 (CLN8 transmembrane ER and ERGIC protein)
- CRY2 (cryptochrome circadian regulator 2)
- CYP1A2 (cytochrome P450 family 1 subfamily A member 2)
- CYP51A1 (cytochrome P450 family 51 subfamily A member 1)
- DLEC1 (DLEC1 cilia and flagella associated protein)
- DMWD (DM1 locus, WD repeat containing)
- EPS8 (EGFR pathway substrate 8, signaling adaptor)
- ETV2 (ETS variant transcription factor 2)
- GREM1 (gremlin 1, DAN family BMP antagonist)
- HDAC6 (histone deacetylase 6)
- HEMK1 (HemK methyltransferase 1, mitochondrial release factors N(5)-glutamine)
- HNRNPH3 (heterogeneous nuclear ribonucleoprotein H3)
- INO80B (INO80 complex subunit B)
- ITGB3 (integrin subunit beta 3)
- ITGBL1 (integrin subunit beta like 1)
- ITM2B (integral membrane protein 2B)
- KIF18B (kinesin family member 18B)
- LSM14A (LSM14A mRNA processing body assembly factor)
- MAP2K2 (mitogen-activated protein kinase kinase 2)
- MT1G (metallothionein 1G)
- NBR1 (NBR1 autophagy cargo receptor)
- NCR3 (natural cytotoxicity triggering receptor 3)
- NOS3 (nitric oxide synthase 3)
- NPBWR2 (neuropeptides B and W receptor 2)
- NPR2 (natriuretic peptide receptor 2)
- NR2F6 (nuclear receptor subfamily 2 group F member 6)
- OSBPL7 (oxysterol binding protein like 7)
- PAX4 (paired box 4)
- PLS1 (plastin 1)
- PMP22 (peripheral myelin protein 22)
- PMPCA (peptidase, mitochondrial processing subunit alpha)
- PNLIPRP2 (pancreatic lipase related protein 2 (gene/pseudogene))
- PTK2B (protein tyrosine kinase 2 beta)
- SLC27A3 (solute carrier family 27 member 3)
- ST3GAL6 (ST3 beta-galactoside alpha-2,3-sialyltransferase 6)
- VPS26C (VPS26 endosomal protein sorting factor C)

Down-regulated or lower (25):
ASGR2, ATP6V0A2, CASP3, CEP97, CNOT4, CNTNAP1, COASY, CRB1, DDOST, DDX19A, DUSP4, EED, EIF2B2, FBN1, FGF2, FGFR2, GPRC5B, HMGCR, IFNA2, PAK6, RBM15B, TIMM17B, TPD52L2, TSPAN4, ZSCAN2

Gene list: CPC019 PC3 24H-BRD-K99502566-10.0
